Gene list: apigenin-4401
Species: Homo sapiens
Database: Harmonizome dataset CMAP Signatures of Differentially Expressed Genes for Small Molecules
Set type: small molecule perturbation
Association: gene-small molecule associations by differential expression of gene following small molecule perturbation
Measurement: gene expression by microarray

Increased expression (99):
- ACTA2 (actin alpha 2, smooth muscle)
- AHSP (alpha hemoglobin stabilizing protein)
- ALDH8A1 (aldehyde dehydrogenase 8 family member A1)
- ALOX5 (arachidonate 5-lipoxygenase)
- ANGPTL2 (angiopoietin like 2)
- APOLD1 (apolipoprotein L domain containing 1)
- ARHGEF15 (Rho guanine nucleotide exchange factor 15)
- ASCL1 (achaete-scute family bHLH transcription factor 1)
- ASIC1 (acid sensing ion channel subunit 1)
- ATP1B2 (ATPase Na+/K+ transporting subunit beta 2)
- ATP2B4 (ATPase plasma membrane Ca2+ transporting 4)
- AZGP1 (alpha-2-glycoprotein 1, zinc-binding)
- BCAP29 (B cell receptor associated protein 29)
- C4BPB (complement component 4 binding protein beta)
- C8orf44 (chromosome 8 putative open reading frame 44)
- CACNB1 (calcium voltage-gated channel auxiliary subunit beta 1)
- CATSPERB (catsper channel auxiliary subunit beta)
- CCDC106 (coiled-coil domain containing 106)
- CCL21 (C-C motif chemokine ligand 21)
- CD84 (CD84 molecule)
- CDKL3 (cyclin dependent kinase like 3)
- CEL (carboxyl ester lipase)
- CILP (cartilage intermediate layer protein)
- CLEC4A (C-type lectin domain family 4 member A)
- COPE (coat protein complex I subunit epsilon)
- COPG2IT1 (COPG2 imprinted transcript 1)
- CST4 (cystatin S)
- CTSZ (cathepsin Z)
- CYP3A5 (cytochrome P450 family 3 subfamily A member 5)
- DAPK1 (death associated protein kinase 1)
- DGCR8 (DGCR8 microprocessor complex subunit)
- DLGAP1 (DLG associated protein 1)
- EDN1 (endothelin 1)
- EGR1 (early growth response 1)
- EGR3 (early growth response 3)
- EGR4 (early growth response 4)
- FBLN1 (fibulin 1)
- FETUB (fetuin B)
- FKBP6 (FKBP prolyl isomerase family member 6 (inactive))
- FRMD1 (FERM domain containing 1)
- FRZB (frizzled related protein)
- GGT1 (gamma-glutamyltransferase 1)
- GLS (glutaminase)
- GPATCH2L (G-patch domain containing 2 like)
- H2AC16 (H2A clustered histone 16)
- H3C2 (H3 clustered histone 2)
- HEXIM1 (HEXIM P-TEFb complex subunit 1)
- HOXD11 (homeobox D11)
- HRH1 (histamine receptor H1)
- HS6ST1 (heparan sulfate 6-O-sulfotransferase 1)
- IFFO1 (intermediate filament family orphan 1)
- IGF1R (insulin like growth factor 1 receptor)
- IL21 (interleukin 21)
- IRF4 (interferon regulatory factor 4)
- KALRN (kalirin RhoGEF kinase)
- KCTD13 (potassium channel tetramerization domain containing 13)
- LCAT (lecithin-cholesterol acyltransferase)
- LMAN1 (lectin, mannose binding 1)
- LOC100131510
- LOC157562
- MALL (mal, T cell differentiation protein like)
- MED25 (mediator complex subunit 25)
- MINAR1 (membrane integral NOTCH2 associated receptor 1)
- MTHFD2L (methylenetetrahydrofolate dehydrogenase (NADP+ dependent) 2 like)
- MUC8 (mucin 8)
- NPY (neuropeptide Y)
- PAPPA2 (pappalysin 2)
- PCDHB1 (protocadherin beta 1)
- PDLIM3 (PDZ and LIM domain 3)
- PLD1 (phospholipase D1)
- PPARD (peroxisome proliferator activated receptor delta)
- PPP2R5B (protein phosphatase 2 regulatory subunit B'beta)
- PRKACG (protein kinase cAMP-activated catalytic subunit gamma)
- PSAT1 (phosphoserine aminotransferase 1)
- RAB14 (RAB14, member RAS oncogene family)
- RPL10L (ribosomal protein L10 like)
- RRP12 (ribosomal RNA processing 12 homolog)
- SAMD4A (sterile alpha motif domain containing 4A)
- SEMA6D (semaphorin 6D)
- SIRT4 (sirtuin 4)
- SKAP1 (src kinase associated phosphoprotein 1)
- SLC28A3 (solute carrier family 28 member 3)
- SLC2A5 (solute carrier family 2 member 5)
- SLC7A2 (solute carrier family 7 member 2)
- SPOCK3 (SPARC (osteonectin), cwcv and kazal like domains proteoglycan 3)
- SPRED2 (sprouty related EVH1 domain containing 2)
- SSX3 (SSX family member 3)
- STAB1 (stabilin 1)
- TCL6 (T cell leukemia/lymphoma 6)
- TESMIN (testis expressed metallothionein like protein)
- TESPA1 (thymocyte expressed, positive selection associated 1)
- TRBC1 (T cell receptor beta constant 1)
- TSC2 (TSC complex subunit 2)
- UCN (urocortin)
- USP36 (ubiquitin specific peptidase 36)
- VPS50 (VPS50 subunit of EARP/GARPII complex)
- XRCC4 (X-ray repair cross complementing 4)
- ZNF606 (zinc finger protein 606)
- ZRSR2P1 (ZRSR2 pseudogene 1)

Decreased expression (100):
PLCD1, A2M, SLC22A14, LIN7A, CDKN2D, IFI35, IFIT1, F3, S100A9, N4BP3, DGCR11, OASL, IFI27, CWF19L1, TRIM21, PPP4R3B, CILK1, SLC67A1-AS, SRD5A3, DTX2, MAP3K5, TARP, HOXC13, EAF2, MMP9,
SLC52A1, VGF, VIPR1, RIGI, SSBP3, PMP22, SLIT2, GPRC5C, PRSS16, TRIM5, CPPED1, TRIM45, ARMCX5, SCAI, BMP4, RHOBTB2, TTC17, RFTN1, CBR3, ZFYVE16, PCTP, IFI6, CDC73, SPINK5, PLEKHA2,
ETV6, TAF5, PARP12, AKAP12, ID1, GRAMD1C, HSPA2, AFAP1, SPC25, PPIP5K1, USP19, CCP110, FBXL2, BBS7, HTR1E, ZNF10, PAIP2B, MAFB, CABYR, CEBPA, CASP7, ADCY7, BAHCC1, ADORA2B, DDX51,
FGF13, TRMT11, CRYBB2P1, UTP18, ITGA5, PCDHB3, LOC730101, CBX8, LOC257152, ZFP69B, C2CD2, XYLT2, BEX4, AOPEP, HHEX, PAQR3, CYP1A1, ZIC1, BFSP1, KLF11, NXPE3, FERRY3, PLEKHF1, SNTA1, IRF9
